Gene set: droperidol-2645
Species: Homo sapiens
Database: Harmonizome dataset CMAP Signatures of Differentially Expressed Genes for Small Molecules
Set type: small molecule perturbation
Association: gene-small molecule associations by differential expression of gene following small molecule perturbation
Measurement: gene expression by microarray

Increased expression (97):
- A1CF (APOBEC1 complementation factor)
- ABCC3 (ATP binding cassette subfamily C member 3)
- ADAM19 (ADAM metallopeptidase domain 19)
- ADARB1 (adenosine deaminase RNA specific B1)
- AFG2B (AAA ATPase AFG2B)
- ALDH4A1 (aldehyde dehydrogenase 4 family member A1)
- ANKMY1 (ankyrin repeat and MYND domain containing 1)
- APC (APC regulator of Wnt signaling pathway)
- ARHGEF26 (Rho guanine nucleotide exchange factor 26)
- ATAD5 (ATPase family AAA domain containing 5)
- ATG10 (autophagy related 10)
- ATP2B4 (ATPase plasma membrane Ca2+ transporting 4)
- BEGAIN (brain enriched guanylate kinase associated)
- C11orf21 (chromosome 11 open reading frame 21)
- C3 (complement C3)
- CA1 (carbonic anhydrase 1)
- CACYBP (calcyclin binding protein)
- CAMK4 (calcium/calmodulin dependent protein kinase IV)
- CASP2 (caspase 2)
- CST1 (cystatin SN)
- CTIF (cap binding complex dependent translation initiation factor)
- CYLC1 (cylicin 1)
- CYP2E1 (cytochrome P450 family 2 subfamily E member 1)
- DCAF1 (DDB1 and CUL4 associated factor 1)
- DNAJC16 (DnaJ heat shock protein family (Hsp40) member C16)
- DOK1 (docking protein 1)
- EGF (epidermal growth factor)
- EHBP1L1 (EH domain binding protein 1 like 1)
- ELK4 (ETS transcription factor ELK4)
- EPHX2 (epoxide hydrolase 2)
- EPOR (erythropoietin receptor)
- F2RL2 (coagulation factor II thrombin receptor like 2)
- F5 (coagulation factor V)
- FAM131A (family with sequence similarity 131 member A)
- FCN2 (ficolin 2)
- FFAR3 (free fatty acid receptor 3)
- FRMD8 (FERM domain containing 8)
- GFER (growth factor, augmenter of liver regeneration)
- GGT1 (gamma-glutamyltransferase 1)
- GGTLC1 (gamma-glutamyltransferase light chain 1)
- GNG3 (G protein subunit gamma 3)
- GPATCH4 (G-patch domain containing 4 (gene/pseudogene))
- HOXD1 (homeobox D1)
- HSPB6 (heat shock protein family B (small) member 6)
- IGFBP5 (insulin like growth factor binding protein 5)
- INPP5J (inositol polyphosphate-5-phosphatase J)
- INSL4 (insulin like 4)
- ITGA7 (integrin subunit alpha 7)
- ITGB4 (integrin subunit beta 4)
- JUN (Jun proto-oncogene, AP-1 transcription factor subunit)
- KDM8 (lysine demethylase 8 (putative))
- KLHL35 (kelch like family member 35)
- KRT31 (keratin 31)
- LIMCH1 (LIM and calponin homology domains 1)
- NAA80 (N-alpha-acetyltransferase 80, NatH catalytic subunit)
- NCOR2 (nuclear receptor corepressor 2)
- NOS1 (nitric oxide synthase 1)
- NR6A1 (nuclear receptor subfamily 6 group A member 1)
- NXPE3 (neurexophilin and PC-esterase domain family member 3)
- OVOL2 (ovo like zinc finger 2)
- PAFAH2 (platelet activating factor acetylhydrolase 2)
- PARVA (parvin alpha)
- PCDH12 (protocadherin 12)
- PDE10A (phosphodiesterase 10A)
- PDE4DIP (phosphodiesterase 4D interacting protein)
- PLCB1 (phospholipase C beta 1)
- PLCD1 (phospholipase C delta 1)
- PLEKHS1 (pleckstrin homology domain containing S1)
- PLK4 (polo like kinase 4)
- PON3 (paraoxonase 3)
- PPP1R14D (protein phosphatase 1 regulatory inhibitor subunit 14D)
- RALGAPA1 (Ral GTPase activating protein catalytic subunit alpha 1)
- RPL35A (ribosomal protein L35a)
- RUNX1 (RUNX family transcription factor 1)
- RYR2 (ryanodine receptor 2)
- SCRG1 (stimulator of chondrogenesis 1)
- SDC2 (syndecan 2)
- SFTPB (surfactant protein B)
- SIGLEC7 (sialic acid binding Ig like lectin 7)
- SNW1 (SNW domain containing 1)
- STK3 (serine/threonine kinase 3)
- TADA2A (transcriptional adaptor 2A)
- TAF13 (TATA-box binding protein associated factor 13)
- TAT (tyrosine aminotransferase)
- TCP11L1 (t-complex 11 like 1)
- TFCP2L1 (transcription factor CP2 like 1)
- TIGD6 (tigger transposable element derived 6)
- TMEFF1 (transmembrane protein with EGF like and two follistatin like domains 1)
- TNFRSF8 (TNF receptor superfamily member 8)
- TRIM10 (tripartite motif containing 10)
- UPK2 (uroplakin 2)
- USP34 (ubiquitin specific peptidase 34)
- UTP14A (UTP14A small subunit processome component)
- VPS33A (VPS33A core subunit of CORVET and HOPS complexes)
- WIPI2 (WD repeat domain, phosphoinositide interacting 2)
- ZNF747 (zinc finger protein 747)
- ZNF778 (zinc finger protein 778)

Decreased expression (98):
ACTR8, AGPAT3, ANKFY1, APBB3, ARID3A, BMP4, C5AR2, CCDC9, CDC42BPB, CDKL3, CGA, CHML, CLCF1, CLCN2, CLSPN, CNNM4, COX6A2, CTDP1, CYP1A1, DAGLA, DCP1A, DHX35, DOC2A, DTX4, DYSF,
EHMT1, EMID1, ETS2, EXD3, F2R, F3, FBRS, FER, FLVCR2, GRPR, HOXC10, HSPA1L, HTR1E, IFI35, IGFBP6, IRF1, KIAA0513, KIAA0894, KIZ, KLHL21, KLHL25, LRFN3, LSM14B, LZTR1, MAB21L4,
MANBA, MED15, MRM1, NFKBIE, NPM3, NR1H3, NRSN2, OR7E156P, PELI1, PEX26, PPT2, PRKACG, R3HCC1L, RAB3IL1, RAC3, RCOR3, RHPN1-AS1, RIN2, RNF122, RNF39, RPAP2, RPS6KA4, SERPINF1, SHPK, SLC22A5,
SLC27A5, SOX3, SPINK5, ST3GAL5, STAG3L4, STX5, TEAD3, TMEM183A, TMEM62, TP53I3, TRAF2, TRMT13, TSPYL2, TUBA3C, ULBP2, VPS39, ZBED1, ZC3H12A, ZDHHC14, ZMAT5, ZNF34, ZNF623, ZNF768
